Gene list: LJP006 PC3 24H-PD-173074-1.11
Species: Homo sapiens
Database: Enrichr library LINCS L1000 Chem Pert
Set type: genes differentially expressed after treatment with a drug or compound
Resource: https://clue.io/

Up-regulated or higher (16):
ZFP36L1, TBL1X, WWTR1, TNFSF10, PLK2, MCAM, KIF5C, LOXL2, KAZN, PLA2G4A, RFNG, P4HB, ABL1, FGFR1, TCF7L2, PIK3C2B

Down-regulated or lower (60):
- RGS4 (regulator of G protein signaling 4)
- IFI27 (interferon alpha inducible protein 27)
- LGALS4 (galectin 4)
- ECM1 (extracellular matrix protein 1)
- CXCL8 (C-X-C motif chemokine ligand 8)
- STEAP1 (STEAP family member 1)
- ATP6V1D (ATPase H+ transporting V1 subunit D)
- TSPAN8 (tetraspanin 8)
- CTSC (cathepsin C)
- S100A9 (S100 calcium binding protein A9)
- LGALS3 (galectin 3)
- LYN (LYN proto-oncogene, Src family tyrosine kinase)
- AOC1 (amine oxidase copper containing 1)
- SERPINA1 (serpin family A member 1)
- CEACAM7 (CEA cell adhesion molecule 7)
- APOD (apolipoprotein D)
- C6orf62 (chromosome 6 open reading frame 62)
- TSPAN7 (tetraspanin 7)
- GMNN (geminin DNA replication inhibitor)
- PAPSS2 (3'-phosphoadenosine 5'-phosphosulfate synthase 2)
- HOMER1 (homer scaffold protein 1)
- NAT1 (N-acetyltransferase 1)
- AREG (amphiregulin)
- GGH (gamma-glutamyl hydrolase)
- RHOBTB3 (Rho related BTB domain containing 3)
- CCL20 (C-C motif chemokine ligand 20)
- CYCS (cytochrome c, somatic)
- MYB (MYB proto-oncogene, transcription factor)
- CHI3L1 (chitinase 3 like 1)
- ZFPM2 (zinc finger protein, FOG family member 2)
- IL1R2 (interleukin 1 receptor type 2)
- YWHAE (tyrosine 3-monooxygenase/tryptophan 5-monooxygenase activation protein epsilon)
- PGK1 (phosphoglycerate kinase 1)
- GRB14 (growth factor receptor bound protein 14)
- NPY (neuropeptide Y)
- VAV3 (vav guanine nucleotide exchange factor 3)
- NOX1 (NADPH oxidase 1)
- SNCA (synuclein alpha)
- AGT (angiotensinogen)
- CCND2 (cyclin D2)
- S100A8 (S100 calcium binding protein A8)
- PI3 (peptidase inhibitor 3)
- KRT14 (keratin 14)
- PERP (p53 apoptosis effector related to PMP22)
- LYZ (lysozyme)
- LY75 (lymphocyte antigen 75)
- IGL (immunoglobulin lambda locus)
- SLC1A1 (solute carrier family 1 member 1)
- SLC16A7 (solute carrier family 16 member 7)
- SPTSSA (serine palmitoyltransferase small subunit A)
- UCHL1 (ubiquitin C-terminal hydrolase L1)
- PCP4 (Purkinje cell protein 4)
- ADI1 (acireductone dioxygenase 1)
- EIF1AY (eukaryotic translation initiation factor 1A Y-linked)
- ADCY1 (adenylate cyclase 1)
- RNASET2 (ribonuclease T2)
- HOPX (HOP homeobox)
- LCN2 (lipocalin 2)
- SLPI (secretory leukocyte peptidase inhibitor)
- FABP1 (fatty acid binding protein 1)
